CTA-211A9.5-ASO_G0244625_AD_09-DEGs
Homo sapiens, Enrichr library FANTOM6 lncRNA KD DEGs

Set type: genes differentially expressed after knockdown, knockout, mutation or overexpression of the named gene
Resource: https://fantom.gsc.riken.jp/6/

Up-regulated or higher (8):
DDX5, DUS2, LOC124904154, MIR222, NDUFA5, NOL11, RNU5F-1, RPS27L

Down-regulated or lower (38):
- GCSH (glycine cleavage system protein H)
- MEST (mesoderm specific transcript)
- TGFB1I1 (transforming growth factor beta 1 induced transcript 1)
- SLC25A6 (solute carrier family 25 member 6)
- DDHD2 (DDHD domain containing 2)
- RPLP2 (ribosomal protein lateral stalk subunit P2)
- ACTG1 (actin gamma 1)
- RPS8 (ribosomal protein S8)
- PID1 (phosphotyrosine interaction domain containing 1)
- CCDC85B (coiled-coil domain containing 85B)
- RPS5 (ribosomal protein S5)
- CHP1 (calcineurin like EF-hand protein 1)
- RPS16 (ribosomal protein S16)
- L1CAM (L1 cell adhesion molecule)
- MTHFD2 (methylenetetrahydrofolate dehydrogenase (NADP+ dependent) 2, methenyltetrahydrofolate cyclohydrolase)
- RPL11P2 (ribosomal protein L11 pseudogene 2)
- RPL12P12 (ribosomal protein L12 pseudogene 12)
- LYRM4 (LYR motif containing 4)
- SMPDL3A (sphingomyelin phosphodiesterase acid like 3A)
- SDC4 (syndecan 4)
- SLC25A3 (solute carrier family 25 member 3)
- PGRMC1 (progesterone receptor membrane component 1)
- POLR1D (RNA polymerase I and III subunit D)
- DUSP3 (dual specificity phosphatase 3)
- ATP1B3 (ATPase Na+/K+ transporting subunit beta 3)
- ID2 (inhibitor of DNA binding 2)
- ZFP36L2 (ZFP36 like 2 zinc finger CCCH-type)
- PARVB (parvin beta)
- F2R (coagulation factor II thrombin receptor)
- RPS10-NUDT3 (RPS10-NUDT3 readthrough)
- HNRNPDL (heterogeneous nuclear ribonucleoprotein D like)
- RPS12 (ribosomal protein S12)
- PLAU (plasminogen activator, urokinase)
- YWHAG (tyrosine 3-monooxygenase/tryptophan 5-monooxygenase activation protein gamma)
- RPLP1 (ribosomal protein lateral stalk subunit P1)
- PHAF1 (phagophore assembly factor 1)
- RPS10 (ribosomal protein S10)
- NDRG3 (NDRG family member 3)
